# BRD-A34842997

Organism: Homo sapiens
Source: Harmonizome dataset LINCS L1000 CMAP Chemical Perturbation Consensus Signatures
Set type: small molecule perturbation
Association: gene-small molecule associations by differential expression of gene following small molecule perturbation
Measurement: gene expression by L1000 assay

Increased expression (279):
QPRT, HMGCL, LHPP, FADD, TCEA2, WSB1, PPFIA1, TMEM260, LGALS8, FMO4, PCK2, TTLL1, EXTL2, ARMCX6, DNM1, PARL, COX11, ACSL5, RBM12B, CSF1, NMRK1, KCTD7, HS1BP3, GLT8D1, CCDC25,
GSTM4, ATRAID, ZNF862, OXSR1, GOLPH3L, RIN2, PAMR1, NUCKS1, KLHDC2, ZNF785, CBR4, KRCC1, CA11, NR1H3, MEA1, NUDCD3, TTC31, H6PD, MAP2K5, PIK3IP1, RGN, SIRT5, TCEAL4, RAB13, PRKACB,
ACTR1B, ENOX2, THYN1, HDAC6, SURF1, CPSF4, TMEM14A, LETMD1, RAB29, RGS9, RWDD2B, SLC11A2, UROS, PITX2, BBX, CIITA, ST20, SMARCAL1, SPATA20, MLLT11, MAGEH1, GNPAT, SYT11, ANXA4, TBC1D8B,
MPI, BBS9, APOBEC3G, MYF5, FPGT, HSD17B14, CCDC88A, HFE, AMT, ANKRD49, ZNF552, C1orf54, PSRC1, BTN3A1, C1S, RAP2A, CHI3L1, THRA, SNX17, LY75, ALDH6A1, SULT1A1, NIPSNAP3B, VAMP4, SIKE1,
LYRM9, APIP, TMEM106B, BBS1, ARMCX4, HPF1, KLHL27, DCTN3, ADAM12, CTBS, SLC2A10, ACKR3, MRPL49, ETFB, ABCB9, GRAMD4, UNC13A, SH3YL1, NBAS, GPR137, SLC37A4, TRMT1L, ITGB3BP, MLH1, SCGN,
ANGEL2, FICD, NDUFB5, BLTP1, PCYOX1, FANCG, PTP4A2, FPR1, DNAJC24, ABHD14A, USP14, C3orf18, LRP6, TMEM97, FAM114A2, CDKN2AIP, SLC2A6, EPHX1, KLHL24, P4HA2, DDR2, STMN4, VIPAS39, YIF1A, MKKS,
FTH1, MCCC1, OR7A5, PIK3R1, DGLUCY, ICOSLG, UFL1, FAIM2, PLEKHF1, CHI3L2, LINC00652, ING4, CLCN3, ATP6V0E2, SERPINH1, DDX50, CPNE1, FASTK, UBE2D4, ARMCX2, RBL2, CAMKK2, WDR13, MACROD1, FLRT2,
ARB2A, GATD3, PLCD1, SCRN3, NUPR1, AKIP1, MSRB2, PRAF2, CPNE3, GALNT10, SOCS1, FGF1, MAGEF1, LINC02249, ERCC5, CACNA1A, LDAH, ARMCX1, ANKRA2, POLR2C, CCDC106, CP, ALDH3A2, TNKS, CERT1,
POLR2H, PINLYP, RMND5B, PIMREG, BDH2, PRRC1, PHYH, UPK2, BABAM1, RPA3, PCDHGA10, HMHB1, RALA, AIP, SLC38A7, MAP1B, ERLIN1, LOC730101, CTSL, DYNC2LI1, RFC4, CTF1, HNMT, CCND1, PLPBP,
MILR1, CRTAC1, CLIP3, OSBPL3, IFT140, APEX2, AKR1A1, CYP1B1, UPK3A, GEMIN8, LMBRD1, BIN1, ANXA7, GFAP, PGM3, ARL6IP4, CLSTN3, SUCLG1, RABL3, CERS4, ARHGAP12, MICU1, CCDC90B, EIF2D, HMGN3,
CREB3, ZNF148, GOLIM4, PRPSAP2, MBNL2, P4HA1, SULT1C2, GMPR2, ERLIN2, MXRA8, RENBP, MR1, SPINK1, KAZN, MINDY1, VPS8, IFT46, IRAK4, SPAG16, ZNF580, CCDC15, OCEL1, ACBD4, H2BC15, CRYZ,
DUOX2, POP5, ACSF2, LINC00339

Decreased expression (279):
CCT2, NOLC1, MAD2L1BP, CDK2, SNRK, PPRC1, GJC1, POLR1C, CDH5, RPS26, SH2D3A, RBM25, AGO2, RAB30, NOP56, PER2, GSPT1, DNAJC2, SRF, SKIL, RGCC, JUN, CTPS1, GTF3C4, PROSER1,
EPPK1, TARS1, NT5DC3, MCL1, ASAP1, TWNK, ARHGEF15, CDCA4, SMARCC1, NFYA, DUSP14, KLHL18, BYSL, NXF2, PTPRB, GMEB1, PCNX1, GTPBP4, AFF4, KLF10, ATP1B1, LDLR, ISG20L2, RBMS2, BTRC,
RRP12, DONSON, EGR1, DDX3X, SRSF4, EMCN, CCNA2, MYC, GJB5, NECTIN2, CEP170B, JPT2, KCNK7, HIVEP1, CALCRL, NCBP1, XRCC5, IMPDH1, SIRPB1, USP25, ZNF207, SLC6A2, GNL2, ARID5B, DNAJA2,
PPP1R17, UBAP2L, MDH2, IPPK, LGALSL, MAP2K3, SFPQ, STOM, FOXJ3, DHRS9, CAMK1G, LRIG2, YY1AP1, DHX9, DOCK4, TRIP12, HNRNPAB, AFG2B, PSME4, EPHA2, POLR2D, ANKLE2, ELF1, ZNF550, DKC1,
GRPEL1, TOP1, TAF4B, STAT3, MRTFA, IFNA10, SIRPA, YRDC, DDX10, SLC25A3, ZNF215, CARD10, EPHA5, SLC35F2, C3orf52, CHERP, BICD2, EIF3J, MTREX, MAP7D1, TSR1, F2RL1, MCHR1, RPGR, YTHDF2,
NFRKB, ANGPT2, RSRC2, PDCD11, HBEGF, PITPNB, CCL23, OPRK1, RASGRF1, NR4A3, IDH3A, CTNNAL1, FLT1, SLC36A1, ENDOU, PVT1, TMA7, CASK, CPSF6, RBM28, JPH2, RRP8, GPR4, KLK13, CCN2,
SF3A1, PGGT1B, POLR3E, MAP2K4, S1PR1, TNFRSF12A, VDAC2, CD93, TRAPPC14, BNIP2, IQGAP1, HECA, ASB7, HNRNPH1, AKAP17A, CDC5L, TJP1, GRM7, MAB21L4, TGFB2, EGR2, HTR4, PHLDA2, NUP58, NUP153,
PI15, ERG, CASZ1, SCEL, HNRNPM, TUBGCP4, MIEF1, MICAL3, LHX2, NR4A2, CCDC177, P2RY2, ZNF227, GPR37, NOP16, UBIAD1, ZBED4, COBL, EIF2B2, R3HCC1L, PNMT, DDX21, ANGPTL4, KPNA4, NELL1,
HOXC13, XPO4, RASAL2, RNF138, KLF6, GRB14, IL3, GAN, KCNA4, GNL3, INTS7, STRN, KMT2B, IL4, CD200, KDM5B, GPR12, RRP15, RBM5, GAPVD1, THBS1, NDST4, ADGRG6, BAZ1A, LRRC8E,
URB2, USP15, NIPBL, EGR3, H4C7, LHX6, SPTBN5, MYB, INHBA, FOSL1, MXD1, C1orf116, CCR3, NR2F2, LRRC3, ZNF609, RHOA, BAIAP2, TSC22D2, HCN4, MDC1, ILF2, KPNA2, EIF2S1, ALOX12B,
AKAP12, SLC7A1, PDGFB, DDX5, MAK, SON, CORIN, FGFBP1, PPM1D, PHF10, ABCF1, IL23A, FJX1, PDE4B, KCNJ4, SLC12A2, DAPP1, PHLPP2, RAPGEF2, ELOA, NFKBIE, TEKT2, AVPR1B, PFDN2, BRD1,
TAF9B, TCP1, GLUD2, QTRT2
